# BRD-A45498368_WYE-125132_PC3_24_h_3.33_um

Organism: Homo sapiens
Source: Harmonizome dataset LINCS L1000 CMAP Signatures of Differentially Expressed Genes for Small Molecules
Set type: small molecule perturbation
Association: gene-small molecule associations by differential expression of gene following small molecule perturbation
Measurement: gene expression by L1000 assay

Increased expression (111):
- 1060P11.3
- ABCG1 (ATP binding cassette subfamily G member 1)
- ADAM28 (ADAM metallopeptidase domain 28)
- ADGRG6 (adhesion G protein-coupled receptor G6)
- ANXA3 (annexin A3)
- ANXA4 (annexin A4)
- AREG (amphiregulin)
- ASAP2 (ArfGAP with SH3 domain, ankyrin repeat and PH domain 2)
- ATP6V1D (ATPase H+ transporting V1 subunit D)
- ATP9A (ATPase phospholipid transporting 9A)
- BHLHE41 (basic helix-loop-helix family member e41)
- BTBD3 (BTB domain containing 3)
- CCN3 (cellular communication network factor 3)
- CD24 (CD24 molecule)
- CD55 (CD55 molecule (Cromer blood group))
- CD59 (CD59 molecule (CD59 blood group))
- CDK5RAP3 (CDK5 regulatory subunit associated protein 3)
- CDKN1B (cyclin dependent kinase inhibitor 1B)
- CDKN1C (cyclin dependent kinase inhibitor 1C)
- CEACAM6 (CEA cell adhesion molecule 6)
- CIRBP (cold inducible RNA binding protein)
- CTSA (cathepsin A)
- CTSD (cathepsin D)
- DDIT3 (DNA damage inducible transcript 3)
- DEPP1 (DEPP autophagy regulator 1)
- DHRS3 (dehydrogenase/reductase 3)
- DKK1 (dickkopf Wnt signaling pathway inhibitor 1)
- DUSP4 (dual specificity phosphatase 4)
- EFNA1 (ephrin A1)
- EGFR (epidermal growth factor receptor)
- EMP1 (epithelial membrane protein 1)
- EPCAM (epithelial cell adhesion molecule)
- ERBB2 (erb-b2 receptor tyrosine kinase 2)
- F2RL1 (F2R like trypsin receptor 1)
- FABP4 (fatty acid binding protein 4)
- GADD45B (growth arrest and DNA damage inducible beta)
- GALC (galactosylceramidase)
- GOLGA8A (golgin A8 family member A)
- GOLGA8B (golgin A8 family member B)
- GPNMB (glycoprotein nmb)
- H2AC6 (H2A clustered histone 6)
- H2BC5 (H2B clustered histone 5)
- HACD1 (3-hydroxyacyl-CoA dehydratase 1)
- HBP1 (HMG-box transcription factor 1)
- HLA-DPA1 (major histocompatibility complex, class II, DP alpha 1)
- HMGA2 (high mobility group AT-hook 2)
- HSD17B11 (hydroxysteroid 17-beta dehydrogenase 11)
- HSPG2 (heparan sulfate proteoglycan 2)
- IFI27 (interferon alpha inducible protein 27)
- IGFBP7 (insulin like growth factor binding protein 7)
- IRF9 (interferon regulatory factor 9)
- IRS2 (insulin receptor substrate 2)
- JUP (junction plakoglobin)
- KLF5 (KLF transcription factor 5)
- KRT18 (keratin 18)
- KRT19 (keratin 19)
- LAMA3 (laminin subunit alpha 3)
- LETMD1 (LETM1 domain containing 1)
- LGALS4 (galectin 4)
- LXN (latexin)
- MAFF (MAF bZIP transcription factor F)
- MFAP5 (microfibril associated protein 5)
- MFGE8 (milk fat globule EGF and factor V/VIII domain containing)
- MVP (major vault protein)
- MXRA7 (matrix remodeling associated 7)
- MYL9 (myosin light chain 9)
- N4BP2L2 (NEDD4 binding protein 2 like 2)
- NEAT1 (nuclear paraspeckle assembly transcript 1)
- NET1 (neuroepithelial cell transforming 1)
- NOP53 (NOP53 ribosome biogenesis factor)
- NT5E (5'-nucleotidase ecto)
- OPTN (optineurin)
- PAN2 (poly(A) specific ribonuclease subunit PAN2)
- PILRB (paired immunoglobin like type 2 receptor beta)
- PLCB4 (phospholipase C beta 4)
- PPFIBP2 (PPFIB scaffold protein 2)
- PRSS23 (serine protease 23)
- PTCH1 (patched 1)
- PTGS2 (prostaglandin-endoperoxide synthase 2)
- RARRES1 (retinoic acid receptor responder 1)
- RBKS (ribokinase)
- RGS5 (regulator of G protein signaling 5)
- RIOK3 (RIO kinase 3)
- RPL36 (ribosomal protein L36)
- RPS6KA2 (ribosomal protein S6 kinase A2)
- S100P (S100 calcium binding protein P)
- SAT1 (spermidine/spermine N1-acetyltransferase 1)
- SEMA3B (semaphorin 3B)
- SERPINE1 (serpin family E member 1)
- SFRP4 (secreted frizzled related protein 4)
- SGK1 (serum/glucocorticoid regulated kinase 1)
- SLC25A6 (solute carrier family 25 member 6)
- SLC38A2 (solute carrier family 38 member 2)
- SNHG32 (small nucleolar RNA host gene 32)
- SORL1 (sortilin related receptor 1)
- SQSTM1 (sequestosome 1)
- ST6GALNAC2 (ST6 N-acetylgalactosaminide alpha-2,6-sialyltransferase 2)
- TFF1 (trefoil factor 1)
- TFPI (tissue factor pathway inhibitor)
- TGFBR2 (transforming growth factor beta receptor 2)
- TIMP3 (TIMP metallopeptidase inhibitor 3)
- TM4SF1 (transmembrane 4 L six family member 1)
- TPM2 (tropomyosin 2)
- TPP1 (tripeptidyl peptidase 1)
- TRAK1 (trafficking kinesin protein 1)
- TXNIP (thioredoxin interacting protein)
- VAT1 (vesicle amine transport 1)
- VCL (vinculin)
- VEGFC (vascular endothelial growth factor C)
- ZNF185 (zinc finger protein 185 with LIM domain)
- ZSCAN18 (zinc finger and SCAN domain containing 18)

Decreased expression (86):
- AK4 (adenylate kinase 4)
- ATAD2 (ATPase family AAA domain containing 2)
- BAZ1A (bromodomain adjacent to zinc finger domain 1A)
- BNIP3 (BCL2 interacting protein 3)
- CALML3 (calmodulin like 3)
- CCNE2 (cyclin E2)
- CDC25A (cell division cycle 25A)
- CDC42 (cell division cycle 42)
- CDC6 (cell division cycle 6)
- CDC7 (cell division cycle 7)
- CENPU (centromere protein U)
- CHN1 (chimerin 1)
- CSTA (cystatin A)
- CYB5A (cytochrome b5 type A)
- DBI (diazepam binding inhibitor, acyl-CoA binding protein)
- DDIT4 (DNA damage inducible transcript 4)
- DPT (dermatopontin)
- DSCC1 (DNA replication and sister chromatid cohesion 1)
- DTL (denticleless E3 ubiquitin protein ligase adapter)
- EGLN3 (egl-9 family hypoxia inducible factor 3)
- EMP2 (epithelial membrane protein 2)
- ENO1 (enolase 1)
- FADS1 (fatty acid desaturase 1)
- FANCI (FA complementation group I)
- FASN (fatty acid synthase)
- FEN1 (flap structure-specific endonuclease 1)
- GBP1 (guanylate binding protein 1)
- GINS1 (GINS complex subunit 1)
- GINS2 (GINS complex subunit 2)
- GPI (glucose-6-phosphate isomerase)
- H2AZ1 (H2A.Z variant histone 1)
- HAT1 (histone acetyltransferase 1)
- HMGCS1 (3-hydroxy-3-methylglutaryl-CoA synthase 1)
- HSPA14 (heat shock protein family A (Hsp70) member 14)
- ICMT (isoprenylcysteine carboxyl methyltransferase)
- IGFBP5 (insulin like growth factor binding protein 5)
- IL13RA2 (interleukin 13 receptor subunit alpha 2)
- INSIG1 (insulin induced gene 1)
- MAPKAPK3 (MAPK activated protein kinase 3)
- MCAM (melanoma cell adhesion molecule)
- MCM10 (minichromosome maintenance 10 replication initiation factor)
- MCM3 (minichromosome maintenance complex component 3)
- MCM4 (minichromosome maintenance complex component 4)
- MCM5 (minichromosome maintenance complex component 5)
- MCM6 (minichromosome maintenance complex component 6)
- MCUB (mitochondrial calcium uniporter dominant negative subunit beta)
- MLLT11 (MLLT11 transcription factor 7 cofactor)
- MYBL2 (MYB proto-oncogene like 2)
- MYCBP (MYC binding protein)
- NEFL (neurofilament light chain)
- NRGN (neurogranin)
- OLFM1 (olfactomedin 1)
- PGK1 (phosphoglycerate kinase 1)
- PHGDH (phosphoglycerate dehydrogenase)
- PI3 (peptidase inhibitor 3)
- PLOD2 (procollagen-lysine,2-oxoglutarate 5-dioxygenase 2)
- POLE2 (DNA polymerase epsilon 2, accessory subunit)
- PPP1R3C (protein phosphatase 1 regulatory subunit 3C)
- PSMD1 (proteasome 26S subunit, non-ATPase 1)
- PTPRD (protein tyrosine phosphatase receptor type D)
- RAB5IF (RAB5 interacting factor)
- RAD51 (RAD51 recombinase)
- RAD54B (RAD54 homolog B)
- RFC2 (replication factor C subunit 2)
- RRM2 (ribonucleotide reductase regulatory subunit M2)
- S100A2 (S100 calcium binding protein A2)
- S100A7 (S100 calcium binding protein A7)
- S100A9 (S100 calcium binding protein A9)
- SCD (stearoyl-CoA desaturase)
- SDC2 (syndecan 2)
- SESN1 (sestrin 1)
- SFN (stratifin)
- SKP2 (S-phase kinase associated protein 2)
- SNAP25 (synaptosome associated protein 25)
- SNRPA1 (small nuclear ribonucleoprotein polypeptide A')
- SPC25 (SPC25 component of NDC80 kinetochore complex)
- SPINK5 (serine peptidase inhibitor Kazal type 5)
- STRA13
- SUB1 (SUB1 regulator of transcription)
- TFDP1 (transcription factor Dp-1)
- TK1 (thymidine kinase 1)
- TMPO (thymopoietin)
- TRIP13 (thyroid hormone receptor interactor 13)
- TUBG1 (tubulin gamma 1)
- TYMS (thymidylate synthetase)
- UCHL1 (ubiquitin C-terminal hydrolase L1)
